# Isotretinoin-13 mg/kg in Corn Oil-Rat-Liver-1d

Organism: Rattus norvegicus
Source: Enrichr library DrugMatrix
Set type: genes differentially expressed in rat or human cells and tissues after a compound
Resource: https://ntp.niehs.nih.gov/drugmatrix/

Up-regulated or higher (252):
Ncln, Vtn, Irf7, Itih3, Ddc, Mpc1, Cmbl, Tsku, Erlec1, Znrf1, LOC120101643, Rpl39, Samm50, Ethe1, Rbis, Arid2, Psmb9, Dgat2, Lrp1, Abcb11, Chd4, Nme2, Rnf114, Larp4b, Alb,
Cyp2c6, Pccb, Bsg, Ephx1, Ube2r2, C9, Gbe1, Cnpy3, Usp18, Serp1, Mbl1, Usp38, Ptgr1, Cpn1, Nrep, Ivd, Calm3, Ppp1r3c, LOC690257, Btf3, Mif, Ywhag, Mtrf1l, Mgst1, Wdr83os,
Sdhb, Ndufs2, Acox2, Tmem134, Fuca1, Atp6v0b, Cyb5a, Ca3, Mrpl16, Tmem14c, Tubb4b, Mat1a, Gchfr, Rnase4, Pex5, Wfdc2, Tm9sf2, Pnrc2, Clk4, Coq10a, Slc10a1, Xylb, Lipc, Hpn, Rps10,
Fetub, Shfl, Akr1a1, Icam1, Serpind1, Gc, Cdh1, Gars1, Manba, Prelid1, Cops9, Orm1, Cib2, Ephx2, Ttc13, Cp, Ppp1ca, Oas1k, Tmem150a, Gcgr, Oplah, Nedd4, Arap1, Fcna, Cideb,
Rpl12, Acly, Higd2a, Slco2b1, Trim28, Sephs2, Rab38, Khk, Farsb, Lypla1, Arhgef19, Sparc, Furin, Sdf2l1, Plg, Bckdhb, Akt2, Asgr2, Slc22a7, Col18a1, Grhpr, Upb1, Slc22a1, Fasn, Mrpl28,
Map4k3, Cyp2c22, Proc, Pdlim1, Ypel3, Smpd1, Rps3a, Cxcl12, Lgals3bp, Apcs, Gnb1, Gstt3, Gstp1, Nipsnap1, LOC685548, Fmo1, Igfbp2, Rnf128, Kdelr2, Trap1, Carhsp1, Lrba, Grn, C1qbp, Psme1,
Manf, Swi5, Ndufs7, Lrpap1, Acadvl, Stard10, Srd5a1, Macrod1, Pklr, Acsl4, G0s2, Prdx1, Hadh, Col5a1, Hprt1, Zfp598, Lamp1, Gnmt, Pigu, Ei24, Itih4, Fkbp1a, Ugdh, Akr7a3, RGD1309362,
Nupr1, Coa5, Cyp3a18, Clpx, Taldo1, Htra1, Aldh3a2, Cd99l2, Rnf19a, Usp5, Diaph1, Pnrc1, Timm13, Dus1l, Sar1b, Mdh2, Alad, Kdelr1, Serpina3c, Apoe, Atp5f1a, HSD3B, Cyp26b1, Erp29, Dio1,
Azgp1, Stat2, Psme2, Lamtor1, Insyn1, Psmd2, Dhrs1, LOC100910973, Tars1, Acaa1b, Aadac, Tgoln2, Tmem205, Mal2, Fzd5, Psmd3, Acaa2, Ccs, Tmed7, Serpina3m, Lsr, Agxt2, Bkgd, Pc, Hcfc1r1,
Me1, Gsta3, Srsf5, Slc34a2, Trappc6a, C2, Emc3, Vdac2, Mgat4b, Rpl6, F10, Tgm2, Tpt1, Rmnd5a, Slc22a18, Gsta2, Flna, Kat2b, Nr1h4, Vkorc1, Puf60, Baat, Pmpca, Grpel1, Dynll1,
Glyatl2, Psmb10

Down-regulated or lower (348):
Rab11a, As3mt, SULT1C1, Fabp1, Canx, Wbp1l, Fads2, Clec4f, Ltap1, Aox1, Plpp3, Tollip, Txndc12, Cfi, Tspan12, Hsd17b10, Stac3, Spp2, Apoa1, Pcyt2, Pck1, Slc38a4, Esd, Timm8a1, Hsd17b6,
Cdv3l1, Prpsap2, Rpl29, Tst, RT1-Da, Rarres2, LOC498277, Sult2a1, Fyttd1, Rps17, Uso1, Crem, Dstn, Asic3, Psmc2, C5h1orf50, Dnase1l3, Atp5mf, Selenof, Ccdc47, Eif5, Acsl1, Hsd17b12, Ugp2, C10h5orf15,
Jtb, C4bpa, Fgb, Npm1, Tmem97, Psmb7, Snx5, Psma1, Tmbim6, Gjb1, Zfp354a, Cavin3, Hmgcr, Osbpl9, Hspa8, Popdc2, Herpud1, Pdia4, Hbp1, Cpt1a, Cdc50a, Sds, Slc25a20, Ssr3, Sert1,
Cyp2a2, Mvd, Lage3, P4hb, Sc5d, Uqcrh, Rpsa, Dnajb9, Pmvk, Foxa3, Psmg1, Hibadh, Hsd17b2, Gstm1, Nudt4, Ldhd, Vps51, Slc25a30, Cela1, Acox1, Inhbe, Anp32a, Tm4sf4, Ace, Cpq,
Sdc2, G6pc1, Slc38a3, Pgk1, Vdac3, Serping1, Chpt1, Smim14, Cdo1, Dnpep, C3, Psma4, Notch2, Tacr1, Atp6v1c1, Hmgcs1, Txn1, Tmed10, Inmt, Gnpnat1, Cdh17, RGD1565157, Enpp1, Ndufa5, Comt,
Hoga1, Ddx6, Selenow, Rab5if, Tat, Apoa5, Magt1, Nedd8, Myd88, Rpl32, Serf2, Msmo1, Mrpl15, Ibsp, Sult1a1, Fmo5, Atp5f1c, Selenop, Sdf4, Cycs, Rpl10a, Rdh16, Ctss, Abi1, Rps6,
Nptxr, Tmem254, Hspb3, Slc40a1, Adh1c, Plrg1, Kcna2, Acadm, Lias, S100b, Egfr, Cebpa, Fmo3, Rnf130, Sec23b, Hmgn1, Psmb2, Slc25a3, Npc2, Babam2, Apoc1, Csad, Pecr, Hspe1, Akr1d1,
Eci3, Katnbl1, Psma5, Pdk2, Pgrmc1, Mrps24, Pabir1, Lrp6, Psmb3, Nlgn2, Gorasp1, Hacl1, Fmc1, Acads, Atrn, Mrps23, Rpl10, Prdx2, Tmed2, Prph, Nudt7, Asgr1, Isca1, Hspb8, Psma6,
Alas2, Cyp1a2, Scarb1, Adh4, Slc38a2, Use1, Ctsd, Nsdhl, Atp5po, Lmbrd1, Cstb, Dmgdh, Cd74, Mterf4, Bola1, Hao2, Vmp1, Lman1, Hrg, Peli1, Etf1, Ankrd13c, Ghdc, Echs1, Enpp2,
Ap1ar, Acadl, Macroh2a1, Polg2, Rps11, Dnajc15, Shmt2, RGD1564906, Rnls, Fbxw5, Atp5pb, Etfb, Plaat3, Slc27a2, Cyp2e1, Eef1b2, Adi1, RGD1561181, Ak3, Cisd1, Slc25a10, Hp, Atp5mc3, Pyroxd2, Hacd2,
Pon1, Papss2, C4bpb, Itm2c, Copb2, Napa, Adtrp, C1h11orf58, Pemt, Cmpk1, C1qc, Copz1, Adora3, Tprg1l, Cd302, Mtch2, Ube2b, Ssr2, Tmem126a, Cyp51, Fads1, Crot, Lamp2, Pigr, Rcbtb2,
Faap24, Rack1, Cbs, Ces1c, Decr1, Abhd2, Serpina3n, Tmed9, Rcl1, Map2k5, Nit2, Mgat3, Ugt2b15, Sccpdh, Isca2, Plekhb2, Hadhb, Rps15, Zfand6, Pold4, Atp5mc2, Cept1, Sult1e1, Atp5mc1, Ebpl,
Mrpl17, Smad5, Adipor2, Urah, Creg1, Rpp14, Idi1, Otc, Depp1, Ndufb10, Cyp2c11, Fah, Trir, Tnf, Gamt, Pxmp2, Cth, Clcn1, Hal, Prodh2, C18h18orf32, Ldhal1, Chst10, Rps19, Pex13,
Fabp7, Akr1c14, Il1rap, Ebp, Slco1a1, Insig2, Dnajc3, Sigmar1, Cdc42, Rbm25l1, Rbm8a, Hmga2, Anapc11, Cyp3a23-3a1, Txnip, Sypl1, Irf2bpl, Pah, Apoa2, Nr0b2, Tsen34, Ccl6, Ppp2ca
